Organism: Homo sapiens
Source: Harmonizome dataset NIBR DRUG-seq U2OS MoA Box Gene Expression Profiles
Set type: drug perturbation
Association: gene-drug perturbation associations by differential expression of gene following drug perturbation
Measurement: gene expression by RNA-seq

Decreased expression (12):
- RPL5 (ribosomal protein L5)
- LAMTOR4 (late endosomal/lysosomal adaptor, MAPK and MTOR activator 4)
- TMSB10 (thymosin beta 10)
- WWC2 (WW and C2 domain containing 2)
- SEMA4F (ssemaphorin 4F)
- GDF9 (growth differentiation factor 9)
- SPNS1 (SPNS lysolipid transporter 1, lysophospholipid)
- CABIN1 (calcineurin binding protein 1)
- MRPL48 (mitochondrial ribosomal protein L48)
- DRC8 (dynein regulatory complex subunit 8)
- BORCS5 (BLOC-1 related complex subunit 5)
- HHATL (hedgehog acyltransferase like)

Gene set: AF-00-QK19_0.1uM
Dose=0.1uM, 1-methyl-3-[(Z)-(4-oxo-3-prop-2-enyl-1,3-thiazolidin-2-ylidene)amino]thiourea, Apoptosis Inducers targeting RORA (Novartis, 5487510)
Link: https://pubchem.ncbi.nlm.nih.gov/compound/5487510
